GSE98973 3 V 1 SORAFENIB MOUSE
Mus musculus, Enrichr library RummaGEO DrugPerturbations 2025

Study: GSE98973
Set type: genes differentially expressed after treatment with a drug or compound
Resource: https://rummageo.com/

Up-regulated or higher (12):
Boll, Pspn, Guca2a, Gstt4, Capn13, Or13j1, Pkd2l1, Golt1a, Scrt2, Capsl, B3galt9, Zfp524
